PPARA knockdown 96h A549
Homo sapiens, Enrichr library L1000 Kinase and GPCR Perturbations

Set type: genes differentially expressed after knockdown, knockout, mutation or overexpression of the named gene
Resource: https://clue.io/

Up-regulated or higher (300):
ACOX3 ADAM18 ADAMTS20 ADCY9 AFG2B AIM2 ALMS1 ALOX15 ANAPC2 ANKFY1 ANKRD36BP2 ANXA10 AOC4P APBB1IP ASB4 ATP8B3 AVPR1B BBS7 BCO1 BNIP1 BTC BTF3 BTRC BZW2 C1orf54
C3orf36 C5AR2 C8A CA5A CA5B CACNA1E CAMTA2 CARD9 CBR1 CCDC71 CCT8 CDADC1 CDH7 CDKL1 CEP152 CFHR5 CHML CIITA CLCNKB CLDN16 CLTCL1 CNGB3 CNOT2 CNOT4 COA4
COPE CPSF1 CSN2 CSNK1D CSNK1G1 DKFZP547G183 DLEC1 DMPK DNAH3 DOCK5 DRC11 DRD1 DRICH1 EDN2 EHMT2 EIF5B ELP6 EML2 ENG ERC2-IT1 ETV2 ETV3 F11 FCAR FLJ11292
FOXB1 FOXK2 FRMPD4 FZD8 GABRA6 GABRG2 GAD2 GAPDH GFI1 GFRA1 GH2 GJA9 GNAO1 GPR4 GPR6 GPR75 GPR85 GPX5 GRIA3 GTF2B H1-4 H1-5 H2AC15 H2BC14 H2BC3
H3-4 H3C6 H4C1 H4C13 H4C2 HAUS6 HCFC1 HDC HEXA-AS1 HGS HK1 HNRNPC HOXA11 HOXB8 HP HRH4 HSD17B2 HYDIN IDUA IFNA7 IFT25 IGFBP7 INTS1 KCNG2 KDM8
KIR3DX1 KRT12 KRT33B LAMA1 LARP7 LCOR LIM2 LIMD2 LOC100130331 LOC100294145 LOC647070 LPAR4 LPCAT4 LRP12 LRRC14 LRRC19 LY6G6E MACROH2A1 MAD1L1 MAG MAGIX MAP1S MARK4 MAX MCM3AP
MED25 MGC12488 MLLT10 MLNR MOGAT2 MRPL41 MTM1 MTRF1L MTSS2 MYO15A MYO1F NAA35 NALF2 NCKAP1 NCKIPSD NDUFA5 NDUFAF7 NHERF4 NME8 NOC2L NPY2R NR2E1 NRSN2 NSUN7 OGFOD3
OR2H2 OR3A1 OR7C1 OSBPL2 P2RY4 PAQR5 PCBP3 PCDH11Y PDE12 PEX5L PGR PIK3C3 PLA2G2E PNMT PNO1 PPEF2 PPIAL4A PPY2P PRDM10 PRKACB PRMT8 PRO2964 PSG11 PSG6 PTENP1
QTGAL RAB33A RAB40C RAP1GAP RBM12B-AS1 RBM26 RDH8 REN RGP1 RGS5 RIOK3 RNF122 RNF32 RPA4 RPS15 RPS2P45 RPS3A RPS6 RPUSD2 RUNX2 S1PR5 SAP30BP SCIN SEC14L4 SEPTIN2
SGTA SHC1 SLC13A1 SLC17A2 SLC25A30 SLC2A4 SLC35F5 SLC38A3 SLC52A1 SLC5A12 SLC6A16 SLC6A9 SLCO1B1 SNX15 SOX1 SOX17 SPA17 SPACA1 SRP19 SSH3 SSUH2 ST3GAL1 STEEP1 STRN STYK1
SYN3 TAPT1 TAS2R14 TBX6 TEX15 TGFB2 TIMM22 TMEM161A TMEM74B TNNI3K TNP2 TPI1 TRIB3 TRPC7 TSSC4 TXNIP UBQLN4 UNC13A UPF1 UQCRFS1 USB1 VEZT VHL VN1R1 VPS53
VPS9D1 WDR45B WDR7 WNT8B WRNIP1 WSCD2 XCR1 YIPF4 ZBED4 ZFPL1 ZFYVE9 ZNF124 ZNF155 ZNF221 ZNF254 ZNF287 ZNF355P ZNF362 ZNF471 ZNF493 ZNF721 ZNF787 ZNF8 ZXDB ZZEF1

Down-regulated or lower (300):
SUPT20H, CCDC33, TRAM2, NUP107, IMPG2, FANCC, NUP133, CDV3, RECQL5, PLK3, GZMK, ARMC6, FBN1, CHAF1B, RPL7A, ZDHHC6, GINS3, SPIB, UCP3, IKZF4, PITX2, CIZ1, TCL1A, SPRING1, WFS1,
MYCBP2, CADM4, DNAJC9, EXOSC2, RRM1, PSMB6, ZWINT, PRR3, OR12D2, PSMD7, MARCKSL1, GOSR2, PLCB2, INAVA, SYNJ2, EPN2, SMURF1, PSMB7, COPG1, PCSK5, GRTP1, CYP3A43, GHR, WDR73, DZIP3,
C1orf50, CENPS, NT5DC2, SLC9A1, ALDOC, PEX10, BMP1, RTCB, POGLUT1, FXYD7, ZNF142, ZBTB14, CFAP70, MIR9-1HG, KPNA3, DNASE1L2, MED22, CASP6, SPOUT1, NAP1L2, KRAS, SCNN1G, OR10H1, SLC37A4, ITGB5,
ATF6B, F12, ARMC8, BORCS8, LMO1, ANKMY1, PFKM, OXT, SPHK1, STAT2, OAS3, ALKBH1, PPP4C, METTL13, DHX57, LTN1, PREPL, CCR10, ST7L, MATN1, ASF1B, VAMP4, TWF2, NIPSNAP1, CACNG1,
DNAJB12, ETV7, MTG1, INTS7, HRC, CD248, NAE1, SMG6, UBE4A, TDRD3, EZH1, CCZ1B, ZNF606, PJA1, CEP192, RBL2, PLIN2, LOC254896, SLC35E3, NOL9, MTMR3, C1orf159, CIAPIN1, CTRL, SETD4,
TROAP, PNMA2, ITSN2, DYNC2LI1, EDAR, ZNF813, GNG4, AOAH, DPF2, NUP42, BCL11B, PTPN6, PEX16, BFSP1, DCAF15, KARS1, FEZ2, PBLD, TACC1, MYH1, CTRC, PRKD1, UNC13B, ERBB3, GFER,
SZT2, TMEM185B, RFC5, RPL24, STAMBPL1, ARFRP1, OPRL1, TCL6, TIMCC, PSMB10, FAM66D, SMYD5, GLP1R, NPTXR, FOLR2, SUZ12, LEPROTL1, SHC3, PSMC3IP, EXTL3, UBOX5, DUS1L, ABI2, BLMH, STOML2,
CYP20A1, MYO7A, GSTCD, ZNF672, GRK3, SLC68A1, NLGN3, ETV6, SH3BGR, DNASE1L1, ESRP2, ASTE1, PPP2R2D, H2BC10, TBC1D13, IBA57, CLSTN1, MAP2K6, DUSP13B, TRAIP, TTLL1, DUSP5, CRYBB3, INTS14, TRPM4,
TYMS, PSPH, BTK, TINF2, ADGRF1, DDX4, CYTH1, TRAK2, RABIF, PLCG1, NCOA1, PRY, IGF2-AS, BICDL1, MON2, PDE11A, CPS1-IT1, MMD, ICA1, RAD54L2, COL7A1, CACNA1S, ANTXR1, THOC1, MAP3K10,
STEAP1, EXOC6B, CBFB, HAP1, CDSN, MEX3D, DCAKD, PCYOX1, NOX5, WDR44, RBM4B, TEFM, RFX2, PPP1R3A, ROS1, C1orf21, GLRX3, SLC9A7, SAGE1, PPFIA3, UCP2, CEP112, CCSER2, LHX5, GRAMD4,
ELN, SSX3, FEN1, NUDT1, COLQ, KDM4D, PATZ1, NAP1L4, CDC37L1, EEF1AKMT2, BIRC5, SIRT5, G6PD, SLC31A1, ANKRD26, RAP1B, THAP10, PKD2L1, R3HDM1, TCF15, TOR1A, POM121, NET1, CEPT1, CDCA8,
CDC25A, LILRB3, GGPS1, NUDT13, STYXL1, BRWD1, IHH, TCP10L3, APTX, CIC, CUZD1, LEF1, MKS1, CD37, XAF1, CTSL, NFX1, SPATA31C2, SH3BP1, HMGA1, PKP3, FBXL2, GTF3C4, SLC35C1, PNLIPRP2
